Experiment: NR5A2 KD HUMAN GSE47803 CREEDSID GENE 1818 DOWN
Species: Homo sapiens
Database: ChEA3 benchmark signatures
Content: genes that go down after a single transcription factor is knocked out, knocked down or overexpressed (GEO study)

Genes (255):
TBC1D9, DCAKD, MT1F, GINS2, SLC25A23, CDH18, CCNA1, RYBP, NELL2, RPL4, TOX2, TENT5C, PCP4, RAB31, WDR54, NCAM2, CCP110, DPM2, DPYSL2, HIRIP3, ADCY1, DPP3, GPSM2, SAP30, CRYZ,
SALL2, EVL, AKR7A2, TYMSOS, SLC27A3, SULF2, PRCP, PMM1, ANXA6, ASCL2, INAFM1, RGS10, PRPH, NAB2, DEPTOR, RAB1A, CPE, MYB, NECAB1, EXOSC3, RXRA, GLA, ZCCHC17, GATA3, KCTD15,
SFXN2, RAB5B, KLHDC8B, ALDOC, DYNLT2B, AMER1, MED30, WDR19, OLFM1, ZC2HC1A, TMSB15A, RAB30, TCEAL3, TSR2, BIRC5, PDGFRL, TFF3, ALDH3B2, CCDC74B, TYMS, PCDH19, MAFA, RASL11B, DOLK, CGNL1,
ELP2, ESR1, IRX3, RERG, RLN2, POP4, HEY2, KCNJ8, DPM3, TMEM238, ICMT, CDC20, UCP2, PTBP2, LAGE3, KCNMB4, RNFT2, PPP1R3C, PBK, FANCG, PAFAH1B3, NDUFV2, PDXK, ITPRID2, E2F2,
NAB1, AGR2, ENTREP1, HMGB2, RUNDC3B, DNAJC9, BCKDK, PACSIN1, ALKBH7, LGALS1, DUT, CCDC74A, ADAMTS9, PMP22, ARHGAP36, CLEC11A, CXCL12, TMEM26, SPTSSA, STAU2, FBP1, SYT1, CNOT6, CALCR, H2AJ,
GPER1, FCMR, CHEK1, THOC6, SGCG, FAM3C, ADAMTS19, SPATA2L, MYL6B, CAMK2N1, LMBR1, SGK1, HEBP2, ECI1, FANCE, LHPP, RPRM, PRELID1, POC1A, QARS, C5, FKBP4, MGP, SEC61A2, DEGS2,
ABCA3, RHOBTB3, RET, ACO1, HCFC1R1, PDK3, WBP1L, MXD3, SLC39A6, SLC24A3, KIF1A, EMC9, GPR137B, NUDT1, SMS, TMEM256, TOP1MT, DCLK1, MAD2L2, MZT1, ARHGAP33, SMARCAL1, PECR, ELK1, TSPAN9,
FAM117B, ARHGAP4, SOX3, MCEE, LINC01291, EFNB3, SLC39A8, RETREG1, AAMDC, CLSTN2, SIPA1L2, MAFB, TIAM1, YBX2, CCDC85A, HNRNPA3, CCND3, RAB40B, RBM24, UST, GLE1, FLOT2, H2AC25, AGR3, NT5C,
EEIG2, PTN, TMEM160, CDC45, ADAM2, EEF2K, BARD1, VMA21, HCK, KCNF1, SOCS2, PLAC1, ITGB3BP, MAP6D1, CDK5, CMBL, VPS51, DOCK10, SYBU, ID2, TMEM141, MCM6, ATP6V0E2, LINC00938, IAH1,
PBX3, ITM2A, RBL2, FBXW4, SLC25A10, CRABP1, MACROD1, KIF20A, RAMP3, CDKN1B, HADHA, GFRA1, NR5A2, MAOA, COQ8A, RNF26, CRIP2, HIP1, CXCL14, HS3ST3A1, PROS1, TBL1X, SUSD2, AOX1, H4C3,
RPS23, HLA-DRB5, SCD, HEBP1, PGR
